BRD-K71835137_ethyl 3-(benzylthio)-6,6-dimethyl-4-oxo-4,5,6,7-tetrahydrobenzo[c]thiophene-1-carboxylate MAY_5_A549_6.0_h_10.0_um
Homo sapiens, Harmonizome dataset LINCS L1000 CMAP Signatures of Differentially Expressed Genes for Small Molecules

Set type: small molecule perturbation
Association: gene-small molecule associations by differential expression of gene following small molecule perturbation
Measurement: gene expression by L1000 assay

Increased expression (50):
1060P11.3, ABCB1, ACE2, ADAMTS1, AKR1C3, ALDOB, AMDHD2, BEX3, CD36, CDKN1C, CPVL, CRABP1, CXADR, CXCL5, DDIT4, EDNRB, ENPP2, FBXL12, FHL1, FKBP10, GPC3, GPX3, GULP1, HCFC1R1, IGFBP2,
KLF4, LAMA5, MAF, MGAM, MTMR11, MUC5AC, NPTX2, NTS, PROM1, PRR7, PRSS2, PTGS2, RGS2, RGS5, RRAGD, SLC3A1, SULT1C2, TESC, TFF1, TMSB15A, TRIB2, TUBA1A, TUBB6, TUSC3, VEGFA

Decreased expression (45):
ANGPT1, ASCC3, C1QA, C1QB, CCL2, CD14, CD163, CD24, CHI3L2, COL10A1, COL1A1, COL3A1, COL5A1, COL5A2, CTSK, CTTN, DAAM1, EFEMP1, ETS2, FTH1, H3-3B, HMOX1, HOPX, HSPB8, ID2,
ID3, IRS2, KLK10, LMO3, NAV3, PCDH9, PERP, RHOBTB3, SCUBE2, SLC39A6, SLC39A8, STEAP3, TDO2, TFAP2A, TFRC, THBS1, TIPARP, WASHC4, XIST, ZBTB20
